Organism: Homo sapiens
Source: Enrichr library LINCS L1000 Chem Pert
Set type: genes differentially expressed after treatment with a drug or compound
Resource: https://clue.io/

Up-regulated or higher (77):
PEA15, ZSWIM1, CSF2RA, SPPL2B, OSER1, BATF, FCAR, EPN2, EDA, NOLC1, DUSP22, SLC38A6, HFE, PLXNB1, NPM1, ASPH, SLC30A10, CLCN3, ATRAID, SRC, AKR1C2, PPP1R17, SLC38A7, ACTG1, PLSCR2,
AKAP8, KANSL1L, SLC29A1, CNPY3, PLS1, POLR2J, HCG4B, EPAS1, ZSCAN18, FZD1, SNAPC3, DNAH3, CRTAP, ZSCAN5A, ZWINT, DNAH9, ZWILCH, PLS3, PLXNA1, SERPINB3, DSG2, RNASEH2A, SLC22A5, GABRA6, POLR3F,
CDC45, CBFA2T2, NSUN5P1, CSHL1, SRGN, APEH, UTP25, ARHGAP28, CRB1, CASP10, CA12, DBF4, DMPK, LMF2, SOD2, NOTCH1, SQLE, CCL17, C5, STK10, PLP1, ESR1, MAPKAPK5-AS1, ADA, ABCC3,
CEP164, CCDC144A

Down-regulated or lower (35):
AAGAB, ACOX1, ADCY2, ALDH18A1, AOX1, APC2, APOA1, APOOL, ARRB2, ATP2A3, BCKDHB, CACNA1I, CYP2A6, DMWD, DRAM1, DTX2, EPOR, ERG, GNAI1, GP9, IPO7, IVD, KIF22, LHFPL6, MTCL1,
MVB12B, NR0B1, NRF1, PPP1R14B, PTPN21, SEC63, TAFAZZIN, TARBP1, WASHC3, WWC2

Gene list: CPC005 A375 24H-cyclopiazonic acid-10.0
